Organism: Homo sapiens
Source: KnockTF
Method: differential expression after knockdown or knockout of a transcription factor or cofactor; direction is not given

Most changed genes, in the source's order (500):
RPGR, KDM5A, KIF15, RAB34, TK1, GMNN, SLC17A8, SDF4, SHISA2, IL13RA2, CARTPT, SLC7A5, SERPINA5, VPS37B, PLA2G12A, IGFBP3, GPR155, GPNMB, CFAP263, NTS, MCM5, MOCS2, ACYP2, PRSS58, UXS1,
SCN2A, IL12A, RNF44, CSRP2, SNRNP25, VSIG10L, TMEM100, PIRT, CLN3, MIR7-3HG, ZFAND2B, SERPINF1, GABRG2, ANKRD29, ZNF22-AS1, CDT1, PHF19, SST, GRIA2, CPA4, HLF, DCAF12L2, COL24A1, LGI1, MDH1B,
TMEM130, TCF19, RAPGEF4, JAKMIP3, CDCA5, PAK3, ABCF1, DUSP5, OCA2, TMEM119, SLC46A3, MCM6, HES6, ELFN1, SYNDIG1, PEAR1, KDELR1, FAR1, SLC3A2, BRIP1, PHF21B, SYNGR3, PRR3, SDSL, LHX8,
UHMK1, ITGA6, MICU3, PEX12, CENPA, FLJ37201, SGCB, AKR1C3, SYN3, TMEM87B, RNF10, CDCA7L, DCX, LOC100287482, CAMTA1, MBOAT1, LOH12CR2, MIR22HG, TRAPPC6A, FLRT3, CHEK2, IGSF5, GABRP, SCG5, LINC00467,
YPEL1, SLC35D3, C6orf120, SCAMP2, RBM43, ASTN1, DUSP2, GATAD2B, GABRA1, SIAH2, MIX23, CCDC160, FCRLB, OLFML3, FRZB, B4GALT5, PHGDH, CXCR4, PPP1CA, MCRIP2, TMEM43, RRAS, KIF22, COL6A3, MIGA1,
PIM1, MAFF, SKA3, ROBO2, SCML1, CDC42SE2, CCL2, GPT2, NME5, FAM89A, TBC1D22A, MNS1, DOK4, HSPA2, SHTN1, EFR3A, ERCC6L, DNAAF9, SMURF2, AURKB, MBD4, SERTAD2, COL5A2, OLFM3, NEIL3,
CDC20, IGFLR1, FRMD3, MED22, DYNLRB2, ABAT, FANCG, NRSN2, TXNDC12, KLHDC8B, ATP2B4, LGALS3BP, CENPO, CENPW, ZSCAN31, BRICD5, MFSD6, CDR1, DNAL4, TTC7B, TOM1, CTDSP2, BLM, MOB1B, MAP1LC3B2,
STAM, RBM38, RFC5, CALCB, PLA2G15, UBE2C, ATP6V1G2, SDC4, P4HTM, GPR83, GEMIN4, EIF5A2, LIX1, MARS1, SELENOM, MAGI2, PTPRR, PI15, GAP43, LUM, RAB3A, SNX7, ARHGAP5-AS1, POU4F2, RFPL1S,
LOC401233, DCUN1D5, FILIP1, CKAP2L, BEX2, RFC4, WDHD1, HGS, NUDT5, ANKRA2, LMNB2, LIAT1, CDNF, PCDH17, ZFP3, SHANK3, SCGN, H1-2, PLTP, ACAT2, PTMS, RAB6B, OSTM1, MYO1C, FGD4,
TOLLIP, GSTM2, CCZ1B, EXO1, ST20-AS1, CELF6, PKIG, PLK1, MPP3, KIAA0408, PDGFRL, RAB11FIP2, CD163L1, ANGPT2, SLC25A20, CDCA3, GRAMD1B, TSPAN6, QPCT, CTBS, SPATC1L, DDI2, GRB10, PKMYT1, VAT1,
ENDOG, TMEM254, LIG1, CDCA4, RNF183, FKRP, SKA1, STRADB, CCDC68, GLCE, MAP3K9, CORO2B, SNX9, DUSP6, LOC728819, ANO4, DKFZp451B082, SHROOM2, ICAM2, ELMO1, E2F8, CLDN5, LMO1, RAVER1, FNDC11,
LOC729013, SARM1, SLC30A7, FEV, NRSN1, UCK1, CHTF18, RFC2, SHMT2, SLC35B4, TFEB, POMZP3, CHCHD7, IGF2-AS, MYBL2, YOD1, CTSO, SCN3A, ACTR1A, PRRG1, H2AC6, THAP2, PKIB, DLGAP5, CDCA8,
CDR2, RAB31, TMEM255A, CABLES2, H2BC14, MANSC1, PBLD, SNAI2, CYP27B1, ASPHD2, CDC45, ARC, RPS6KB2, KIF11, RTCA, RD3, EFCAB3, CEP19, SPC24, TPPP3, PWAR5, THSD7B, MB21D2, CCT6B, DNAJC12,
PLK4, CLEC14A, ZC3H6, HS3ST2, ARPC1A, AVEN, RGS8, CYP4V2, GNPDA2, ZSCAN12P1, SEZ6L, TNPO3, INCENP, FEZ1, PLEKHF1, ZNF717, GSTO2, VWA5A, PGAM1, MAN2A1, ATOSA, HAUS1, POLE, SUV39H1, ADRA1B,
TAF9, PLXNC1, PSD2, CENPE, DENND4B, C17orf58, CRH, METRNL, RALB, CHAF1B, SUSD1, ZNF595, CENPF, PIPOX, CNN1, RNASEL, CHEK1, ZNF436-AS1, MCM10, KLHL32, PLCXD3, ABCB1, MELK, FAM217B, HJURP,
ADGRE5, FANCI, RAB3B, STAP2, TMEM245, CHCHD10, EPB41L2, MIAT, SLC22A5, S1PR1, NCEH1, CRKL, ORAI3, EML6, TMIE, TCEAL8, HNRNPA1L2, PDRG1, MAPK14, LOC100134713, NEURL2, MBLAC2, MIS18A, LRRTM2, KIF4A,
MAP9, L3HYPDH, PMFBP1, CELF2, TCEAL7, PLEKHG1, PLPPR4, FAM222A, ARHGDIB, ZIK1, CNTN1, SHISA4, NCAPD2, KNL1, CHM, SUMF1, ABCA12, DUS2, ZNF418, GCHFR, KIT, CNR1, CDK6, LOC158572, DYNLT1,
TCF7L1, HHIP, NACAD, RAB36, SYNGR1, BLVRB, RRP1B, IRF9, LRRC8A, DGKI, HOGA1, ZFP14, C14orf39, SPATA7, PMAIP1, BLCAP, P2RX4, SGTB, SLITRK5, ARL6IP6, HPX, COL18A1-AS1, TPX2, BIN3-IT1, GINS3,
ZNF155, ADAD2, CPEB2, PKD2, BORA, IL13RA1, EPDR1, DIAPH3, FEN1, RMI2, TBC1D13, CYB5B, MXI1, SLC67A1-AS, CXXC1, CAMK2N1, NEK2, NR3C1, MAPK10, OSCP1, LOC282997, ASRGL1, LAMA1, DPY19L2P2, COLEC12,
PTPRM, MIR99AHG, ZDHHC3, DNER, RNF41, TROAP, E2F2, FKTN, ARRDC4, SLC25A26, CHRAC1, LINC00520, RASGRP4, CAP1, SNORA72, ANKRD7, TRMT112, LONRF1, BTBD8, MYPOP, OR10H1, RRAGD, IGFBP2, GPR85, CA11

Perturbed factor: JARID1A (DataSet_03_136)
